Gene list: CPC014 MCF7 6H-s1173-10.0
Species: Homo sapiens
Database: Enrichr library LINCS L1000 Chem Pert
Set type: genes differentially expressed after treatment with a drug or compound
Resource: https://clue.io/

Up-regulated or higher (8):
ADAM11, ADAM17, CBLL1, CLEC4A, COPZ1, KDM4A, NOTCH1, PTK2B

Down-regulated or lower (5):
CDC40, DPP6, EED, FBXO9, FKBP4
